Organism: Homo sapiens
Source: Enrichr library LINCS L1000 CRISPR KO Consensus Sigs
Set type: genes differentially expressed after knockdown, knockout, mutation or overexpression of the named gene
Resource: https://maayanlab.cloud/sigcom-lincs/#/Download

Up-regulated or higher (244):
PCDH17 SCUBE2 TRIM14 HMOX1 EIF3B ALB RPN2 FOSB ABCC3 BST2 LOXL2 LTBR PIEZO2 UGT2B17 FGA PPFIBP2 CARD10 COL15A1 KMO MPRIP TNFSF10 NSFL1C SNAI2 TNFRSF10B IKBKE
ACADVL FN1 CCR2 KRT18 DNAJA3 OAS1 CREB3L2 SLC20A1 RRAGA MAN2A1 AP3D1 MX1 FOXF2 KANK1 VCP L1CAM MAGEA4 ARNT2 NXF1 FLT1 DNAJA1 MAGEA6 SNAP25 IL6 RIN2
NAV2 OPN3 TENT4A INSR SEMA4C SLC22A1 AXL XPO6 CD55 COL4A6 CXCL10 IL10RA SF3B1 NPC1 UBR4 PLXNA1 ACTN4 FABP4 RABEP2 FBLN1 CD40 GOLGB1 PDZD2 TFAP2C KDM5D
PNN HLA-DPA1 NKTR LYST CAV1 ERBB3 OLFML2A MOCOS CXCL13 LAMB3 PEG10 CLEC2B CCNL1 LY6E ESF1 PLA1A JCHAIN IGHMBP2 ANO1 USP11 MAPK8IP3 KHNYN KYNU COL4A5 TSPYL2
PRRC2C GZMK RPS4Y1 GZMH EXOC7 OASL BRD4 HSPA1A GBP1 CCL5 IGF2R CXCL9 TGM2 PPFIA1 NMNAT2 ZNF512B IL2RB SLC39A14 APOH GOLGA8A RUNX3 MMP11 IDO1 CADM1 DROSHA
ANKLE2 PRKCZ SS18L1 MAVS PLVAP PSMD2 PACSIN2 DUSP5 PGGHG COL7A1 GTF3C1 GZMA MX2 XAF1 AIM2 TCIRG1 APOBEC3B FGG SETD5 FKBP11 IL7R IGSF3 CD8A CLDN1 DUSP7
HOXD1 IFI44L TAX1BP1 NCOR2 RRBP1 NIT1 SLCO4A1 PLPP2 ATP9A SEMA3C CEBPB LGALS3BP UCKL1 EFS SLC38A1 NLRP2 NKG7 MGRN1 PIK3CD APOB NPIPA1 PMM2 TBC1D8 ZBTB35 C9
AKR1B10 KCTD5 ITPR3 RANBP2 EIF1AY TXLNA C3 SLIT2 FNBP4 RBM26 KRT17 TBL1X IGFBP1 SOCS1 LBH ODC1 IGF2BP3 ADCY1 GNAS EXT1 TNS3 TIMM13 A2M PLXNB2 AOC3
CXCL11 GPATCH8 PLAC8 GLA PTP4A3 MFAP4 STX16 C4BPA EGFL6 ID1 GNA11 ITIH5 NID1 PRAME CD93 FAM13A ISG15 COL4A2 LRP8 TBX3 GABRE TIMP3 NVL ITIH2 TGFBI
UPP1 FGB AMIGO2 MET CFB PMP22 MAGEA3 MAGEA1 ITGA3 AKR1C2 GAB2 MAGEA12 COL16A1 GRK5 OBSL1 SNRNP70 HSPH1 CCNL2 USP13

Down-regulated or lower (243):
SMAGP, CLEC11A, FJX1, CSTA, CHL1, WLS, SCG5, FABP5, IMPA2, USH1C, HOPX, CD9, CEMIP, NEBL, ENPP4, CAMP, KLK6, PDLIM3, ANK2, SPATA7, PDZD8, SERPINE2, PRUNE2, CAPZA2, DSG3,
KLHDC8A, COMMD10, SDHAF3, MMP1, RAB11A, TMEM47, TSPAN6, CXCL3, SCRG1, ARHGAP6, AOC1, SOSTDC1, FCN1, VCAM1, SLC15A2, GFAP, SLC1A1, AGTR1, EPCAM, NME5, BANK1, ZNF329, PTX3, FLRT3, KLK10,
SFXN1, LEFTY1, RBP1, SLC1A3, AQP4, GUCY1B1, TNNT1, RPRD1A, FCER1A, PRG2, CRYAB, RSL24D1, HS2ST1, DACH1, ENDOD1, SH3YL1, PPBP, CLDN10, CLC, SPINK2, SPON1, TCN1, TCEAL1, GBE1, CLDN8,
S100A8, TIMM22, CNR1, FST, PLBD1, HSD11B1, CHI3L1, ZFP36L1, BBOX1, BPI, GPM6A, ZDHHC6, PELI2, LCN2, DOK5, EFHC2, BAMBI, CPA3, DNTT, SSBP2, MGAM, DEPTOR, DEFA4, RAB23, SCGB2A1,
DCN, LEPR, PCOLCE2, VNN1, FABP7, SLC39A8, STEAP1, RPS5, LTF, IGFBP5, TPD52L1, CDH3, TPM4, CETN2, TSPAN1, CEACAM6, NRCAM, TMEM231, UCHL1, SELL, PMP2, SELENOT, SH3BGR, ANGPT1, POLE2,
PADI4, ZNF274, PDP1, BMP4, MAP2K5, NOP10, TNFAIP6, PRKAR2B, TSPAN5, SASH3, PLSCR4, LAMP5, S100P, AMACR, DLK1, ERG, PCSK1N, PROM1, DIRAS3, MRPL42, HPF1, RPL26L1, MAP3K5, SMC1A, MAP7,
NUDT11, S100A14, MYCN, ITM2A, TCL1A, MT3, PNMA2, ANXA1, ICAM2, ID4, HTRA1, EAPP, B3GNT2, TXNIP, KRT19, NPY, CRISP3, S100A12, C7, ASRGL1, HBD, LGR5, ICA1, FAM107A, RNASE2,
SOX9, EMX2, TMEM38B, ACYP1, STAR, PEG3, S100A9, CEACAM8, CPVL, ACE2, LYZ, NFATC3, HMGB2, MLF1, SCG2, CRYL1, PCP4, DPEP1, ABLIM1, PEX11A, TPGS2, GAP43, FGFR3, CXCL12, LSM2,
GSTM3, GAS1, IDH2, LTBP1, PCDH9, DDAH2, AUTS2, TCF21, NPR3, MAOB, NFASC, ESRP1, CXCL14, SLC44A4, ATP2C2, PDZK1IP1, WDR7, SRPX2, SLC4A4, MANSC1, MME, ENC1, TMEM176A, PTPRN2, NUSAP1,
BHLHE41, RGS4, BGN, RAB25, SH3GL3, GLOD4, SLN, QPCT, GATM, IGLL1, ALDH1A1, GCA, CTSG, ADCY2, MAL, FAR2, IGFBP2, MYB

Gene list: LMCD1
